Mitofusin Follicle Reserve Sfo GSE128808 1
Mus musculus, Enrichr library RNAseq Automatic GEO Signatures Mouse

Study: GSE128808
Set type: genes differentially expressed between conditions of a GEO RNA-seq study

Up-regulated or higher (250):
Cacybp, Pus10, Polr1e, Zfp583, Arl14epl, Dynlt3, Lrrcc1, C87977, Gm21940, Bhlhb9, Serinc1, Dppa5a, Chordc1, Gabpa, Pepd, Pten, Ublcp1, Eef1akmt1, Elp1, Tmx3, Oat, Arf4, Gm8032, Pls3, Twsg1,
Smc2, mt-Nd3, Crym, Mak16, Kpna4, Atp5mc3, Zbtb1, Ddx4, Zfp35, Lsm1, Zcchc7, Scrn2, Alg13, Ier2, Trim30a, Myadm, Ebf2, Igflr1, Hmga2, Aplp2, Actb, Gipc1, Psmd13, Hsp90ab1, Zfp109,
Ogt, Eif1a, Gstz1, Cdc5l, H2az1, Hpse, Ythdf2, Afap1, Atxn10, Ube2v2, Tfrc, Ppia, Mipol1, 6030458C11Rik, Rufy2, Zfp1007, Jade3, Ttn, Gm4631, mt-Cytb, Ormdl1, Golph3l, Gm14231, Kdm1b, Kifap3,
Lamp2, Lin52, Tdrd5, Lin9, Abcd4, Socs2, Crbn, Gjc1, Sptssa, Adam7, Abi2, Parp4, Gm6710, Zbtb11, Mlst8, Gpx1, Pvr, Scamp1, Simc1, Zfp260, LTO1, Id3, Stau2, Zfp872, Eid1,
Znhit3, Nol11, Hbp1, Pkib, Tgif1, Nedd4, Selenos, Zfp945, Tdrd9, Kbtbd2, Vrk3, Trim12c, Maged1, Ivns1abp, Abcd3, RP23-316L10.2, Pnrc2, Zfp386, Nup62cl, Bzw1, Zfp808, Vma21, Ube2c, Hsp90aa1, Mgl2,
Htr5b, Iqcb1, Psph, Gm3604, Fbxo45, Cxadr, Gm14325, Rnf6, Nabp1, Rnf7, Eef1a1, Zfp532, Rpl10-ps3, Sertad1, 1110004F10Rik, Sorcs3, Tomm5, Gm21092, Bbx, Pla2g4c, Eml6, Haghl, Hsf2, Dock1, Xpot,
Gm14288, Fyttd1, Bclaf3, Kcnma1, Washc3, Rps23, Zmym5, Gm15313, Gm14444, Rbmx2, Hsph1, Wdr45b, Zfp426, Tmx2, Nipsnap3b, Cep19, Gstt3, Mt1, Syncrip, Rrm1, Nlrp5, Gm9343, Smc1b, Gm14410, Zfp772,
Zfp617, Ovol1, Nanp, Piwil2, Myot, Tmx1, Zfp850, Colgalt1, Stt3a, Rbm5, Krt8, Ifitm2, Zfp975, Nob1, Ift27, 4930522L14Rik, Zmym2, Lama2, Zfp263, Ppp2r2b, Pitrm1, Cse1l, Rnf138, AF067063, Rnh1,
Polr2h, Cog6, Rbbp6, Rnf11, Dusp5, Nlrp14, Pigh, Tyw3, Morc3, Iah1, Csde1, Cast, Arf2, Ddit4l, Cbfb, St3gal4, C1galt1c1, Ikzf5, Sec23a, B3galnt1, Eif4ebp1, Gapdh, Ncbp1, Hspb1, G2e3,
Pds5a, Gm3633, Tomm20, Taf1, Ifi47, Klhl7, Timcc, Ppat, Bltp1, Zfp930, Hsd17b10, Zfp998, Asah1, Gm14305, Commd4, Zfp62, Ostm1, Hltf, Uba6, Pmm2, 2610021A01Rik, Ncoa7, Ppp2cb, Tuba1c, Zfp644

Down-regulated or lower (250):
4930522H14Rik, 6820431F20Rik, Abcb1b, Abcb4, AC123873.3, AC149090.1, AC163611.2, AC164084.1, Actg2, Adcy8, Adgrg4, Ago2, Akap6, Akr1b8, Albfm1, Alms1-ps2, Angel2, Aqp9, Arhgap15, Armh4, Atp8a2, B4galt6, Batf3, Bcl7c, Bik,
Bmx, C1qb, C87436, Ca10, Calr3, Cpb1, Ccdc180, Ccdc85a, Ccnl2, Cd160, Cd180, Cd1d1, Cd200, Cd209f, Cd209g, Cd69, Cdh17, Ceacam20, Cela1, Cela2a, Cfap53, Cited2, Cldn10, Cldn34b2, Cltb,
Cmtm8, Cnga1, Cnst, Cntn6, Cox6a2, Cpa2, Cps1, Crabp2, Crlf1, Csmd1, Cxcl13, Cpn1, Cyp19a1, Dapp1, Daw1, Ddi2, Degs1l, Dnah5, Dnah7c, Dnajc5b, Dync1i1, Dzip1, Eddm13, Egfr, Ehf,
Emc6, Emc8, Entpd1, Epsti1, Erich5, Esrrb, Etl4, Etv1, Fam13c, Fam187b, Fam3d, Fbxl22, Fbxw4, Fetub, Fgf10, Fkbp5, Fmc1, Frmpd1, Frmpd4, Gab3, Gadd45gip1, Gcnt4, Gfra1, Gimap3, Glis1,
Glis3, Gm4541, Gm5134, Gm5442, Gm5617, Gm6578, Gm9625, Gm9788, Gnrh1, Gucy2c, Gypc, H2aj, Haus1, Henmt1, Hivep1, Hpd, Htr5a, Ifitm3, Ifrd1, Igfbp7, Ighg2b, Ighg3, Iglc2, Ildr1, Ipmk,
Iqcf5, Jam2, Klk15, Krt12, Lct, Lmo1, Lmod3, Lrp1b, Lrp2, Lrrc36, Lrrtm2, Lrrtm3, Ltc4s, Lyn, Maff, Mb, Mb21d2, Mbd3l2, Mcu, Mei4, Mfn2, Mmp2, Mrap, Mrnip, Mroh3,
Mroh7, Ms4a1, Msi2, Myh15, Myl4, Mzt2, Ncbp2as2, Nedd4l, Nlgn1, Nlrc4, Nmu, Ntn1, Oas1f, Oca2, Or10ad1c, Or5m11d-ps1, Or8b4, Pabir1, Pate14, Pate2, Pbld2, Pcdh15, Pdx1, Pdzph1, Pigyl,
Pin1rt1, Plcb4, Plpp1, Popdc2, Ppp1r9a, Pramel47, Pramel52-ps, Pramel58, Pramel59, Prex2, Prg4, Prxl2a, Ptges3l, Ptpre, Ptprr, Qtrt1, Rab11fip1, Raet1d, Rftn1, Rgn, Rgs10, Rims1, Rin3, Rnaset2a, Sap30,
Scand1, Scpep1, Selp, Septin12, Serpinb12, Sgo2b, Sh3rf2, Shisal1, Slamf1, Slc15a5, Slc16a11, Slc25a13, Slc49a4, Slc9b1, Spats2l, Spire1, Spry4, Sptlc2, Sptssb, Stxbp6, Syt11, Tekt2, Tekt4, Tesl2, Tmem171,
Tmem182, Tnfsf13b, Tnip3, Tox3, Trav13-3, Trir, Trps1, Tspan8, Ttc12, Ttc41, Ttll7, Tuba3a, Tuba3b, Ube2u, Ugt2b38, Umodl1, Unc80, Usp2, Vcf1, Vdac2, Vmn1r139, Vmn2r-ps114, Wfdc3, Zmat5, Znhit2
